# RUNX1 SHRNA MCF7 HUMAN GSE75070 RNASEQ DOWN

Organism: Homo sapiens
Source: ChEA3 benchmark signatures
Content: genes that go down after a single transcription factor is knocked out, knocked down or overexpressed (GEO study)

Genes (398):
PREX1 COX6C MAL2 NBPF10 COX6A1 ITGAV RPS21 LUC7L FAM234B BCAP31 RPL27 GLG1 B2M CERS2 SRSF1 RPS18 LAMA5 MBTPS1 YME1L1 ATP5F1E TRPM7 MLPH UGGT1 NRBP1 DSP
PHB2 PRKDC PLOD2 NOTCH1 AHCTF1 TFPI RPS3 PFN1 TRIO PXDN DHRS2 LAPTM4B PKD1P1 POLG SFPQ CLTC ACKR3 ANKLE2 SLC12A2 HNRNPH1 NOL11 MYO1B CLK1 FAT1 CA12
APOD SREK1 FLNA NOTCH2 ZFR PIEZO1 PSMD12 APP MLEC WDR1 DDR1 SMG1 AUP1 FZR1 RPL8 MT-ND5 MT-CO1 SURF4 PABPN1 ACSL3 COL5A1 NSD1 WWP1 WASHC2A PCNT
SDF4 PNN DERL1 SKIL MDM2 TASOR2 APPBP2 AGRN PPM1D MTDH TUFM RPSA DYNC1H1 EIF4A2 INPP4B NGRN PRPF3 NME2 SLC3A2 PHF20L1 MTRNR2L10 TMED7 PCBP2 LMAN2 SERPINH1
BCAS2 PLCG1 HEATR6 HSPD1 RPLP2 HM13 OGT COL4A5 RPS6KB1 SLC30A1 NECTIN2 SPTBN1 NBPF9 TMED10 ITGB5 SCCPDH ILF2 MAPK8IP3 SYTL2 COXFA4 PLXNB2 MCM3AP JAG1 SRP9 NEURL4
EEF1G RPLP0 RPL27A NOMO3 SEMA4C DDX39B PDIA4 ZNF217 PRELID3B MT-CO3 CCT3 ICE1 RBM39 EEF1A2 RPS13 CCT4 GANAB RPS25 CFL1 TRMT112 RPS27L SYT12 SRSF7 CRABP2 HUWE1
PRPF6 ULK3 N4BP3 SNRNP70 HECTD1 ATMIN RPL18A PUF60 RMRP DENND4B UBR4 SNRPE RANBP2 RGL2 SLC35B1 RNF139 TXNIP PTPRK DKK1 ZZEF1 RPS15A MT-CO2 MARS1 ECE1 XRCC5
RIMBP3C ANXA2 HSPA1A OS9 ITGB1 BRWD1 LRPPRC VMP1 UBE4A MTA2 FAF2 KTN1 STOM UBR5 MAGED2 CTSD TPBG TMEM43 XPOT RPS17 RPS2 HSP90AB1 EIF3B TPD52L2 BAMBI
SNRNP200 CCNT1 PRPF8 PLEC RPS27A SON MT-ND1 SF3B2 CREBZF PSMD2 MYL12A MGP RPS10 GNS APMAP TTC39A SLC4A2 AMZ2 CCDC47 IGF2R DLG5 FLII BIRC6 MT-CYB RPL39
PPM1G SLC5A6 SCRIB MALRD1 MARCHF6 RRBP1 EPB41L5 IARS1 NDUFB9 HSP90B1 CD59 ANAPC5 SSR4 TACSTD2 RNF213 ZMPSTE24 NFKBIA MDN1 CDKN1A ATP5PD TNFRSF12A CD24 PPP4R3A G6PD YBX1
PDIA6 MGAM PLK2 HSPH1 MED13 CHD3 NOMO2 HNRNPC CANX PPIB EPS8L2 WASH5P PRP4K ARFGAP3 RPS6 DDX42 GDF15 PCNX3 PDCD6 SHISA2 GHITM RBM3 EPRS1 MAT2A THBS1
NBPF14 CTSA NOMO1 PSMD6 RPS20 ZMYND8 ST8SIA4 EIF5A MCM7 GRN GPS1 XRCC6 LAMP1 CHD8 BSG CCT5 INTS3 ADIPOR2 SETX HYOU1 AP2M1 RPL26 DDX23 NQO1 SPINT1
RPL19 SLC25A5 P4HB TARS1 LLGL2 RPN1 CCNL2 TIMP3 HEATR1 PRPF39 SGSM2 EIF4G1 CCN5 CGGBP1 BCAS3 KYNU LSG1 NUP160 SRSF5 PNISR DDX21 NPNT MRPS23 MT-ND4 MREG
MT-ND2 SUN1 RPS24 HSPA9 SCUBE2 PAWR SUPT4H1 STIP1 RHPN1 COX4I1 PPP1R15B SF3B1 VIRMA DDX5 BAG5 PSMA4 SETDB1 ACTB BLTP2 C1QBP SDHA TACC1 RPS19 HSPA4 TPM4
MAN2A2 DDOST EEF1B2 GOLGA2 ACIN1 CCT6A RPL37A BAG6 TMEM94 TMED2 PDIA3 ATP5F1B ANAPC1 CALR FTSJ3 SRSF2 CLPTM1L CCPG1 SLC7A5 TMEM183A DDX27 GCN1 ERBB3 GIGYF1 GUSB
NELFCD PDCD11 RPS5 EIF5 RPL11 INPPL1 CDK5RAP3 CLDN7 RPS27 EPHA4 MYL12B HNRNPA2B1 SPINT2 MT-ATP6 SEC61A1 APBB2 TM9SF3 EPCAM INTS1 RRN3 CD47 IARS2 NHP2
